Organism: Homo sapiens
Source: Enrichr library LINCS L1000 Chem Pert
Set type: genes differentially expressed after treatment with a drug or compound
Resource: https://clue.io/

Up-regulated or higher (224):
AAK1, ABCA1, ACSF2, ACTG1, ADAP2, ADCYAP1, ADH5, ADRA2B, AGL, AIRIM, AK2, AKT3, ANKRA2, ANP32A, ANP32A-IT1, AP1M2, AP2S1, APBA1, APBB1, APEH, APMAP, APOE, AQP1, ARHGAP28, ARHGEF15,
ARHGEF3, ARID5B, ART1, ASB4, ASMTL, ASRGL1, ATF2, ATG9A, ATP11A, ATP2B1, ATXN10, ATXN2L, BAHCC1, BAP1, BATF, BCL10, BHMT, BLTP1, BNC2, BTBD2, C11orf71, C1QA, C1QB, C2CD5, C5,
CA12, CA14, CACNG4, CACNG5, CACYBP, CALU, CAPN10, CAPZA2, CARMIL1, CAV2, CBFA2T2, CBLL1, CCDC106, CCDC22, CCDC93, CCHCR1, CCL25, CCR9, CD244, CDC14B, CDC40, CDH3, CDHR1, CELF2, CEP76,
CEP85, CERS4, CFH, CHRDL1, CHRNA9, CLDN7, CLN8, COL1A1, COL8A2, COPS3, COPZ2, CPD, CPED1, CPS1, CRIM1, CRISP1, CTBP1, CTTN, CXCR4, CYSLTR2, CYTH1, DCAF10, DCAF6, DCTD, DDIT4,
DDX18, DDX52, DGAT1, DGCR11, DHRS12, DKK3, DLEC1, DLGAP4, DMTN, DNAH6, DNAI2, DPM2, DRD2, DSG2, DUSP5, DYNC2LI1, ECH1, EDA2R, EI24, EIF1AX, ELAVL1, ELOVL5, EMC7, ENPP1, EP300,
EP400, EPHA3, EPOR, EPPK1, EPS8L1, ERLIN1, ESR1, FAIM, FAM149B1, FBXL12, FERRY3, FOXC2, FOXF1, FRMPD1, FYN, FZD3, GAA, GABRB3, GLP2R, GLRA3, GNAI3, GPC1, GPR107, GPR22, GPR37,
GREM2, GULP1, GYS1, HAS1, HEBP1, HEMK1, HIC2, HIGD1B, HLF, HLTF, HMX1, HNF4G, HOMER2, HOXA1, HRC, HSD17B11, ICOS, IL4R, ITGB3, ITPR1, IVNS1ABP, JPT2, JUN, KCNF1, KXD1,
LAP3, LOXL3, MAIP1, MAP3K7, MIR9-1HG, MLEC, MNAT1, MPIG6B, MROH9, MVB12B, NALF1, NAXD, NFATC3, NOTCH1, NR2F6, ODAD2, OR2B2, PAN2, PAX4, PCGF2, PKP3, PLCE1, PMP22, PMPCA, PNLIPRP2,
PPARG, PRDX1, PRKAG2, PRY, RAP1GAP, RARB, REEP5, REG1CP, SH3BP5, SORBS3, SPAG7, ST3GAL6, STUM, STX1A, SYK, TAF4, TCERG1, TIMM13, TRIM13, UBE2C, UBQLN2, UNC93B1, VAV3, VWA7

Down-regulated or lower (42):
- COPB2 (coat protein complex I subunit beta 2)
- ITGB4 (integrin subunit beta 4)
- DEGS1 (delta 4-desaturase, sphingolipid 1)
- CD320 (CD320 molecule)
- CCL22 (C-C motif chemokine ligand 22)
- EED (embryonic ectoderm development)
- STAT5B (signal transducer and activator of transcription 5B)
- AGGF1 (angiogenic factor with G-patch and FHA domains 1)
- BRD4 (bromodomain containing 4)
- CSNK1A1 (casein kinase 1 alpha 1)
- ZSCAN2 (zinc finger and SCAN domain containing 2)
- ASGR1 (asialoglycoprotein receptor 1)
- DOT1L (DOT1 like histone lysine methyltransferase)
- EGFR (epidermal growth factor receptor)
- MRPL15 (mitochondrial ribosomal protein L15)
- ZSCAN18 (zinc finger and SCAN domain containing 18)
- FOXK2 (forkhead box K2)
- HFE (homeostatic iron regulator)
- ADAMTS2 (ADAM metallopeptidase with thrombospondin type 1 motif 2)
- RPN1 (ribophorin I)
- FGF2 (fibroblast growth factor 2)
- CEP164 (centrosomal protein 164)
- FBXW4P1 (F-box and WD repeat domain containing 4 pseudogene 1)
- NRAS (NRAS proto-oncogene, GTPase)
- ERCC5 (ERCC excision repair 5, endonuclease)
- NR4A2 (nuclear receptor subfamily 4 group A member 2)
- NCK2 (NCK adaptor protein 2)
- OXCT1 (3-oxoacid CoA-transferase 1)
- ANK2 (ankyrin 2)
- FLJ11292
- ERI3 (ERI1 exoribonuclease family member 3)
- JAK1 (Janus kinase 1)
- CAMSAP2 (calmodulin regulated spectrin associated protein family member 2)
- GABPB1 (GA binding protein transcription factor subunit beta 1)
- FHL2 (four and a half LIM domains 2)
- LINC01565 (long independently transcribed non-coding RNA 1565)
- H2AC8 (H2A clustered histone 8)
- MACF1 (microtubule actin crosslinking factor 1)
- HROB (homologous recombination factor with OB-fold)
- GOSR1 (golgi SNAP receptor complex member 1)
- TUBB6 (tubulin beta 6 class V)
- PIK3R4 (phosphoinositide-3-kinase regulatory subunit 4)

Set: CPC006 HT29 6H-salermide-120.0
